# RTL5

Organism: Homo sapiens
Source: CM4AI KOLF21J CRISPRi Gene Perturbation Atlas, Harmonizome

Up-regulated genes (224):
AADAC, ABCA8, ABCG8, ACOD1, ACOT7, ADGRA1, AKAIN1, AKNAD1, ALCAM, ALDH2, ALX4, ANKS4B, APOF, AQP4, ARHGDIB, ASIC4, ATOH1, AUTS2, BEAN1, BLNK, BPIFC, BTG4, C11orf87, C14orf180, C16orf78,
C1QL2, C20orf204, C2orf66, CALHM3, CARD16, CARD18, CCDC25, CCN5, CCR3, CCT6A, CD53, CDH23, CDKN2B, CDNF, CES4A, CFAP157, CFAP73, CH25H, CHRAC1, CHTF8, CLEC1A, CLEC2A, CLEC4C, CMC2, CMKLR1,
CNTF, COG8, COL17A1, CPED1, CSNK2A2IP, CTXN2, CX3CR1, CYP26B1, DBH, DCDC2B, DDN, DDR1, DLL4, DLX6, DSG3, DYTN, EBF2, EXTL1, F5, FAM181A, FAM228A, FAM78A, FARSB, FBXO47, FOXA1,
FSTL3, GABRR1, GAL3ST2, GARIN4, GATA4, GDF6, GDF9, GDPD3, GFRAL, GJB3, GLB1L2, GLOD5, GMNC, GNG7, GOLGA8H, GPR6, GPR85, GREP1, GRM6, GSG1L2, GSTT2, GTPBP6, GYPB, GYS2, HAL,
HBE1, HMCN1, HMX3, HSD17B13, HSPB9, IER5L, IFITM10, IFITM5, IGLON5, IKBKB, IL12A, IP6K3, ISLR, ITK, ITPR2, KLC4, KLHL1, KRTAP5-5, LAMB3, LARS1, LBHD1, LCN15, LILRA6, LOC124901449, LRRC61,
LRRC63, LRRIQ4, LRTM3, LTB4R2, MAG, MAGEA8, MAP3K19, MAS1, MCCD1, MMP28, MRPL39, MRPL58, MS4A6E, MS4A7, MSH3, MUC6, MYBPC2, MYH7B, MYOC, NCR3, NEU4, NIM1K, NPAP1, NPFFR1, NPIPB8,
NPPC, OLFM4, OR14A2, OR2AT4, OR5V1, OR7C1, OTOR, OTUD6A, P4HTM, PABIR3, PCCA, PCDHA8, PCDHB10, PCDHGB5, PIGZ, PIK3R6, PLEKHA2, PODN, POU5F2, PPP1R3C, PTCHD3, PTGDR2, PXT1, RAB36, RAB7B,
RAMP3, RERGL, RHEX, RIPPLY2, RNASEL, RSPO3, RTL9, SBK3, SCAMP3, SCARF2, SCRT2, SELE, SFTPB, SLC22A13, SLC25A46, SLC26A9, SLC28A3, SLC34A3, SLC46A3, SP5, SPINK14, SPINK9, SPMIP1, STYXL2, SYNE3,
TBC1D10C, TBX22, TECTA, TEKT5, TF, TG, TGM5, TMC2, TMEM191B, TMEM238L, TMEM248, TMEM86A, TMOD4, TNFRSF6B, TNFRSF9, UBQLNL, UCN, VWA7, YARS2, ZBTB35, ZBTB42, ZNF189, ZPBP, ZSCAN26
